BRD-K98253383
Homo sapiens, Harmonizome dataset LINCS L1000 CMAP Chemical Perturbation Consensus Signatures

Set type: small molecule perturbation
Association: gene-small molecule associations by differential expression of gene following small molecule perturbation
Measurement: gene expression by L1000 assay

Increased expression (199):
SPON1, FOXO1, RGS14, PRELP, COX5A, F2RL1, FRMD4B, COL10A1, SH3GL3, HP, BEST1, PRND, OASL, IBA57, CYP4F2, RASSF7, DAG1, MRPS31, GJB1, SCN3B, SOCS2, CPTP, UBOX5, ZMPSTE24, CES1,
LRP3, PAGE4, IFNAR2, SHC3, CCDC69, SST, TEX264, AOC3, ZNF337, PCMT1, APOA1, GTF3C5, DDN, EIF2S1, ADH1B, ENTPD6, COMP, TSNAX, TGM5, MYRF, NOP56, FGFBP1, EPYC, SLC13A4, ZC2HC1A,
PDGFB, HOXD9, PTDSS2, AOPEP, PIGZ, PPP1R16B, PADI3, CEP170B, AGPAT2, NEK3, NPR1, NR6A1, EXTL3, MSLN, HIGD1A, AOX1, KANK3, SORBS1, PAX5, NSG1, ABCA4, RDH14, ABCA6, PNOC, KCNIP2,
BCAT2, ITPKA, CADM1, RBM38, LAMC2, GRP, FAT4, ADAM29, ZNF629, PEAK1, ACTL7A, TOP6BL, PRSS22, SPN, DDRGK1, SERPINA5, MIA3, HAUS2, CEACAM5, MTDH, PHLDA3, PAEP, SLC66A2, OSGIN1, SCRIB,
HOXD10, HTR2B, EXD3, CORIN, PYGB, LAMB3, SH2B2, PLXNC1, FURIN, ZC3H13, SH3PXD2A, TNPO2, KLK2, POMT2, TMEM74B, ANXA3, MISP, EMX1, SLC35D1, KLK8, KLK7, HCG9, NECTIN1, FBXW12, ZDHHC14,
PTGIS, SCNN1A, PLEKHG3, RARRES2, HACL2, LOXL1, ENTREP2, HOXD1, GFOD1, CPN2, CLIC5, PRKCG, GMPR, HOXD11, AHNAK2, KNG1, GUCY1B1, NKX3-1, SEMA3B, MME, CATSPERZ, PHF7, CD79B, S1PR4, RORA,
PKN1, AP5S1, THEM6, IL18BP, VAPB, CLDN1, RASAL1, APCS, LSP1, C21orf91, SUCLA2, MYBPC3, CD70, CARD14, CORT, MGAT3, HSD11B1, LILRB3, HTR3A, GMEB1, ZMAT3, TSPY1, HPD, ADIRF, TCF3,
DPYSL3, ASF1B, CSK, ATP10A, NBR2, BLMH, BGN, WT1, FHOD3, KCNMB2, CDKL2, WBP4, TRIM5, NSMF, TTPAL, MST1, CLDN3, OXCT2, VWA7, PRMT2IP, THBS1, TLE4, SLC35F6, RFX2

Decreased expression (204):
PYCR1, CACYBP, ARMCX2, CYLC1, HLA-DMA, CBLN1, LASP1, SERP1, MBD4, FAM114A1, MANBA, DGKE, ARMCX1, CSN3, RAB1B, TGFBR1, EIF2B1, LIMCH1, SERPINH1, PDE1C, NDUFB2, ARMCX6, ERLIN1, ZKSCAN8, GNAT3,
PHKA1, MTMR8, CD3D, UFC1, HMGA2, ARMCX3, NEU3, NUP205, STAT6, GALNT7, ARHGAP22, ADD3, MANEA, POLR2C, HLA-DMB, ADCY7, PLPP3, GRIA2, MAGEA10, ZNF280A, PLOD1, TCEAL9, NAP1L2, TNFSF13, NECAP2,
ACTC1, NDRG2, COX8A, FAM13A, MINAR1, PLCH1, GLIPR1, PARL, CSTF2, CD63, TENT5A, ZNF253, HSPB1, FYB1, TBC1D19, RUNX2, ACTR3B, ARHGAP25, CD83, TCF7L1, HLA-DRB6, SOCS1, BTN2A2, ATP8B4, SMIM2,
VPS50, DAP, FUT9, MYEF2, PRPS1, MYLIP, EGF, GABRA6, PPP6R3, SLC25A36, PHOX2A, ASTN1, DBR1, KRT34, HRH4, HLA-DQA1, TRPA1, GALNT12, HMGN2, DNMT1, PLEKHB1, LRP5L, TPCN1, ANAPC13, CAPN6,
ARSB, CD59, UBE2L3, VPS45, GAGE1, SLCO1C1, PEF1, PPM1E, DRC9, LITAF, CPEB1, TCN2, ACO1, PACRG, DNASE2B, PICALM, NAXD, PTPRF, ELOA, SH3BGRL, ZCCHC8, TNPO3, USP21, EZH2, SCPEP1,
PPP2CB, BLVRB, AFF4, GLRB, SCARB2, TLL1, C2CD3, DOCK10, PIK3C3, TBCB, DLG1, RPAP3, CTSG, AHCYL2, PROM1, FN3KRP, MYL6, KCNG1, SLC4A4, MYL4, MPL, PTPRC, CROCCP3, CCDC15, QSOX1,
IST1, SSB, CLIC2, DZIP3, CWC25, CFAP44, P3H2, WHR1, NFS1, NMBR, UAP1, MGAT4C, SSR2, HMGN1, CAPG, CTSC, KLRB1, AHCTF1, SLC20A2, GCNT2, CLIC1, TIMP4, TEX41, HARS2, REPIN1,
DOCK1, PCDHGB6, NECAP1, ARL2, FAM32A, ACSM3, FCGBP, STAB1, OR7E24, OR2B6, CCDC82, FZD7, TPST2, MED17, COLGALT2, NLGN1, MPHOSPH6, PRKAB1, GOLGA6A, SOAT1, JCHAIN, PDIA4, EIF4B, HGF, UBAP2L,
NUP62CL, MARS1, JARID2, TRMT112
